# CDK4 knockdown 96h HA1E

Organism: Homo sapiens
Source: Enrichr library L1000 Kinase and GPCR Perturbations
Set type: genes differentially expressed after knockdown, knockout, mutation or overexpression of the named gene
Resource: https://clue.io/

Up-regulated or higher (300):
ABHD11, ABHD8, ACAP2, ACO2, ACOT11, ACTN3, ADAM18, ADM2, ADPRH, ADRB3, AGFG2, AHDC1, APOE, ARHGEF15, ASMTL-AS1, ATG7, ATP11B, ATPAF2, ATXN7L1, BAG4, BCL2L10, BMP10, BMP8A, BPY2, BTG4,
BTN2A3P, BTNL2, C22orf31, C2CD3, C3orf36, CATSPERG, CAV3, CCDC186, CCDC28A, CCDC70, CCDC87, CCKAR, CCL25, CCT8L2, CDK20, CDK5R1, CEBPE, CEP192, CEP250, CHRNB3, CHRNE, CIB2, CIDEA, CNOT4, COQ8A,
CRIP1, CSDC2, CTAGE11P, CXCL2, DAO, DENND6B, DEPDC5, DNAH2, DOCK5, DRC11, DRD3, DRICH1, EAPP, EDA, EIF5B, ELL, ERN1, ETV2, ETV5, EXOC6B, FAM163A, FBXO22, FCGR1A, FGF16, FLJ13224,
FOXD2, FOXD3, FOXL1, FSCN2, GARS1, GATA2, GCK, GCKR, GH2, GJB5, GNL3L, GPR135, GPR173, GRIK3, GRM8, GUCY2D, H3C12, HCFC1, HCG9, HHLA1, HK1, HMOX2, HNF4A, HS3ST3B1, HTR3B,
IFT27, IGSF9B, IL18BP, IL1A, IL25, IL36A, INCENP, INSL6, IRF4, IRGC, IRGQ, ITGB1BP1, ITGB1BP2, ITSN1, JAK3, KCNA2, KCNC2, KCNE2, KCNV2, KHK, KIF26B, KIF5C, KIR2DL3, KIR2DL4, KIR2DS3,
KIR2DS4, KIR3DX1, KIT, KLF15, KLF17P1, KLHL35, KLK13, KLK15, KPLCE, KRT83, LDB3, LILRP2, LINC00474, LOC100131532, LOC100287483, LRRC3, LYZL6, LZTS1, MADCAM1, MAPK4, MARK2, MASP2, MAST2, MBL1P, MC3R,
MCPH1, MED14, MED9, MGAT5, MMS19, MON1B, MRM2, MTNR1A, MUC6, MUSK, MYCNOS, MYH14, NCR1, NDOR1, NENF, NEU3, NEUROG3, NHERF4, NOCT, NPHP1, NTN3, NXPH3, OR10H2, OR1D2, OR2H1,
OR3A1, OR3A2, OR3A3, OR7C1, OR7E156P, OXCT2, P2RX2, P2RY4, PACC1, PAFAH2, PAQR4, PAX1, PAX3, PAX7, PCDHA9, PCDHGA1, PCYT1B, PDGFB, PFKFB2, PHF14, PIWIL2, PLA2G2E, PMFBP1, PMS2P4, POTEKP,
PPP2CB, PPY2P, PRAMEF10, PRKCE, PRLH, PRPS1L1, PSORS1C1, PTGER1, PTPN21, PXDN, PYGO1, RAI1, RFX1, RFX3, RGR, RIMS2, RPL37, RPL7, RPS6KA6, RXFP3, SAP30L-AS1, SCN10A, SDHAP1, SEC14L3, SGCD,
SH2D3C, SIN3B, SIRT4, SLC12A4, SLC18A3, SLC19A4P, SLC25A17, SLC25A42, SLC26A1, SLC2A4, SLC34A1, SLC49A3, SLC4A5, SLC6A7, SLC7A4, SLIT1, SND1, SNRNP200, SNTG2, SOX30, SP4, ST8SIA2, STAM2, TAOK2, TARS2,
TAS2R7, TBC1D22A, TBL1Y, TBX19, TBX5, TCAP, TCF20, TEX28, THRB, TLL2, TLX2, TMEM94, TNNI3K, TREH, TREX2, TRGV5, TRPM6, TSPY1, TSSK1B, TSSK2, TTC22, TTLL5, TTTY2, UBTD1, USP2,
VAV2, VENTXP1, VRK3, VWA7, WDTC1, WNT2B, XCR1, ZBED4, ZNF174, ZNF200, ZNF205-AS1, ZNF222, ZNF235, ZNF337, ZNF362, ZNF442, ZNF576, ZNF654, ZNF668, ZNF688, ZNF771, ZNHIT2, ZNRD2, ZNRF4, ZZEF1

Down-regulated or lower (300):
SCGB2A1, BRD2, KLHL25, MAPKAPK5-AS1, MTRR, TAFAZZIN, PTPN11, FAM66D, GOLIM4, PCDHGC3, PHF3, CNBP, TMEM183A, PCIF1, KAT2A, DPEP2, MSH3, BLTP3B, YTHDC1, BTK, HCG26, OCA2, SETMAR, CNPY2, OR1F1,
MAPK14, MLST8, RIC3, VPS39, SRSF7, UBR2, EML4, GGA3, PTMS, BUB1, EHMT2, LMAN2, PIGO, KRT32, YJU2, NOP56, UBOX5, SNAPC5, ADGRE3, NMBR, POLR3F, ATP6V0A1, PART1, UBE3B, MAP2K6,
H4C6, DNAJB12, RABL3, FGF18, TRIM32, APH1A, IDI2-AS1, WDR55, KIAA0513, TRAP1, FGF23, TIMM8A, HNRNPDL, RSRC2, ENTPD2, TRA2B, DCAF1, ARAP1, ZSCAN12, DCTN2, SLC24A1, SEMA6D, SRSF2, RNLS, GRIA3,
HACD3, ATF6B, NUDC, ERI3, ADGRE5, U2SURP, ATG10, PHF1, BTF3, SLTM, IRAK3, CBLB, LOC100131510, PDE3A, USP24, ANKRD26, ADAMTSL2, GGCX, HIVEP3, UQCRH, PSME3IP1, PPP3CB, SLITRK2, COL19A1, IFNAR2,
BCL3, GSTT4, ITFG1, TNK2, LPAL2, B4GALNT1, FAM204A, TBCC, CT62, CDC25C, CNOT8, CHRNA5, ZNF408, KAT8, GTF3C4, BRD7, UBE2D2, TRAPPC12, RRP8, OR7E24, FLT3LG, H4C1, RPS27A, ANP32A, PUF60,
GGA2, ATP2B3, SPG21, JPT2, C11orf21, MCF2L2, VAC14, FLOT1, TARBP2, SCTR, UBXN1, RNF220, PTPN6, DYRK1A, AUNIP, CCT5, SLC30A5, SETD2, CEP97, TM9SF4, MUTYH, SRSF3, RASAL2, ARAP2, DNAJC8,
FANCA, NACA, PCNP, COG4, DDX47, LOC282997, SLC20A2, BLVRA, DDX19A, KCNF1, CANX, CDK4, E2F1, TIMELESS, EFNA5, HSPB1, NFX1, HEATR3, CDH20, MPV17, EIF5, PRR34, TLE6, COQ3, NECAB3,
TPMT, PATZ1, RXYLT1, HMGXB3, TOE1, TMEM208, SULT1E1, CAMKK2, CACNA2D1, ANKS1B, PPP4R3B, ZNF335, ADH6, H2BC3, CLDN11, CACYBP, ADCY1, ZSWIM8, TREM1, SMC2, TMLHE, DSTNP2, SNX27, ANGPTL8, ATP5MC2,
NEU2, FAM149B1, ADCYAP1R1, CYLD, PLAAT2, RRN3P1, SYN3, KIF23, BAZ2A, GRM7, IL23A, PIGL, SLC27A5, MRPS28, CHRD, PPRC1, STX16, NCLN, DPH5, ZNF185, ADNP2, TCF25, ABCC8, GPD2, GTF2A1,
USP33, SNX15, KIF20B, H2BC11, PKDREJ, C2orf72, KMT2D, NUDT21, PPP1R12A, CZIB, PCMT1, NOL9, TAF11, STAP1, AMELY, KCNA4, ADAMTS13, GRK2, SLC11A1, RAB2A, HNRNPC, PTH2R, SCGB1D2, RCAN3, RAD51,
MRPS16, BRINP2, DDX28, PTPRA, TPRKB, SIAH1, BRCA2, COL4A1, RNF114, GMEB2, TSFM, MCRS1, GTF2F1, SRSF11, JMJD6, NASP, LOC100507009, BCOR, SPACA1, CHRDL1, SSTR1, ATP6V1G2, NNAT, VPS4A, SERPINA10,
MUC8, DSN1, CLPX, MARS1, USP39, CDK10, LIMD1, NRF1, FGF12, ZNF76, SAR1A, SNRNP27, RPL35A, RXRB, DCLRE1B, EMC3, FEM1B, ILF3, KPNA6, MTSS2, NIN, CDC25B, STMN3, HNRNPA1, NFYA
